Design Logic Hypothalamus Mapped GSE132730 1
Mus musculus, Enrichr library RNAseq Automatic GEO Signatures Mouse

Study: GSE132730
Set type: genes differentially expressed between conditions of a GEO RNA-seq study

Up-regulated or higher (250):
Syngap1, Zfhx4, Cd24a, Fgf15, Auts2, Sim1, Myt1, Dennd1c, Zik1, Dcc, Kel, Lcor, Gm13238, R3hdm4, Dll1, Frmd5, Zfp668, Ehmt1, Smarcc1, Cep170, Lmx1b, Msx3, Bahcc1, Rcor2, Nxph4,
Emx2, Gm20519, Gm10273, Insm1, Cbx2, Crb1, Igf2bp1, Zfta, Cdkn1c, Robo3, Dlx1, Vangl2, Zfp532, Efna5, Dlx2, Kcnn1, Fezf2, Zfp462, Dlx6, Scrt2, Prdm13, E130308A19Rik, Slco5a1, H3f3a, Lbh,
Cldn13, Maml3, Zscan2, Lmnb1, Mapk6, Nnat, Klhl35, Actb-ps1, Vps72, Myef2, Vav2, Tspo2, Igf2r, Alyref2, Celf3, Dmrta2, Tfap2a, Col2a1, Trim10, Zfp60, H2bc27, Sorbs2, Spta1, Nr2f2, Dbx1,
Hbb-bh1, Fblim1, Trp53i11, Neurog2, Usp49, Bcl11b, Ark2c, Rcc2, Actb, Zswim5, Otp, Sox11, Grap2, 2810408A11Rik, Cyth2, H2ac13, Epb41, Hmx2, Slc4a1, Zfhx3, Dpf1, Foxa1, Traf4, Sdc1, Natd1,
Dlk1, Nkx2-1, Rgmb, Cpa4, Chd7, Kalrn, Fat3, Pou2f2, Zfp663, Syne2, Ctnnbl1, Rnf38, Ago1, Prr12, Gm21992, Ccng2, Htr3a, Nhlh2, Kdm6b, Rhno1, Hba-x, Zfhx2, Epha3, Smarce1, Mmp11,
Srsf4, Zfp518b, Rfx3, Ube2l6, Nuak2, Gm43720, Smarca4, H2ac11, St18, Mpped2, Scrt1, Bcl9, Zswim4, Kdm5b, Arx, Cavin4, Zbed4, Tet3, Faxc, Mybpc1, Zfp786, Klhl9, Ina, Zfp553, Samd3,
Taf6, Hsd3b6, Dlx5, Lmx1a, Hdac2, Fanci, Tmem131l, Mthfd2l, Scube1, Magel2, Igf2bp2, Igfbpl1, Bcl11a, Mex3a, Lhx5, 2610318N02Rik, Cd1d1, Glyctk, Onecut2, Acvr2b, Banp, Lhx1, Narf, Hbb-y, Arid3b,
Fst, Nkx2-3, Sap30, Fgf8, Csnk1e, Ebf3, Cblb, Mllt3, Sirt6, Atat1, Eomes, Prdm12, Nhlh1, Runx1t1, Phf2, Gcsam, Zc4h2, Irx3, G6B, Sinhcaf, Gpc2, Cxxc4, Ezh2, Dck, Pitx2,
Nt5dc2, Peg10, Cbfa2t3, Shkbp1, Adamts7, Phip, Lmntd2, Zfp266, Foxg1, Kif26a, Sox5, Lzts1, Ubald2, Iqcj, Barhl1, Map2k6, Khsrp, Skida1, Sox4, Hsf2, Hipk2, Phospho1, Serinc2, Ascl1, Rnd3,
Gm7890, Skor1, Msi1, Mycl, Vmn1r90, Mogat2, Isg20l2, Zc3hav1l, Dock7, Foxb1, Sox3, Thsd7a, Jarid2, Nova2, Apex2, Hnrnph3, Phf21b, Phf6, Dusp4, Gypa, Rbmx, Hba-ps4, Neurod1, Wbp1, Uncx

Down-regulated or lower (250):
Mxra8, Ephx2, Junb, Gbp2, Cd63, Grn, Slc1a3, Dcn, Tyrobp, Potefam3b, Emp2, Pvalb, Clec3b, Selenom, Abcb1a, Slamf9, Plac9, Optn, Rasgrf2, Ramp1, Pmm1, Kcna5, Bace2, Eps8, Fut2b,
Lgals9, Pde1a, Gal, Ltc4s, Jakmip3, Il18, Gas6, Synm, Crym, Slc6a11, Gja1, Agrp, Col1a1, Arhgef3, Trim34a, Ly6c1, Plxdc2, Pygb, Mlc1, Thy1, Cntn1, Ly6a, Bcam, Cspg4, Cxcl12,
Gstm2, Luzp2, Oprk1, S100a1, Ndrg2, Slc6a20a, Rasal1, C1qa, Pcsk6, Penk, Emid1, Icam5, Tst, Pmp22, Apoe, Tlr13, Dynlt5, Ism1, Pf4, Slc4a4, Ifi27l2a, Ccdc81, Tril, Nap1l5, Tlr2,
Cspg5, Dnah6, Smpdl3a, Reep5, Wfdc1, Cx3cl1, Avp, S100a13, Ctsd, Ache, Gfap, Lrrc23, Agt, Scrg1, Cyb5r2, Endod1, Mal2, Khk, Slco1c1, Entpd2, Ednrb, Aqp4, Slc7a3, Tnfsf18, Dsc2,
Ocln, Gjb2, Ctxn2, Col16a1, Gda, Cplx3, Lst1, Atp1a2, Fos, Srarp, Oxt, Mt2, Kcnc4, Sirpa, Ndrg4, Tekt4, Rprml, Slc13a3, Gas7, Tm4sf1, Lyz2, Slc6a19, Trem2, Dync1i1, Slc13a5,
Sspn, Sstr5, Mgll, Mia, AI464131, Cyp7b1, Atp1a1, Col1a2, Dynlrb2, Jcad, Pld4, Sparcl1, S100a6, Chadl, Rtp4, Ampd3, Arsj, C1qb, Lynx1, Tpbgl, Chga, Eln, Gbp7, Tmie, Lmo7,
Sdc2, Cst3, Slc30a10, Pdyn, Timp2, Cldn10, Vtn, Gvin-ps2, Bcan, Fhad1, Thbs2, Aldoc, H2-M3, Afap1l2, Il1r2, Aebp1, Timp4, Slco1a5, Mt1, Cpne7, Npy, Aif1, Slc14a1, Cfap52, Gbp3,
1700003F12Rik, Fcrl2, Cd83, Shisa9, Crb3, Egr1, Col6a1, Tcea3, Ddn, Slc16a11, Plpp3, C1qc, Itih5, Il17rc, Cmbl, Crispld2, Ifitm3, Ppp1r3c, Adcyap1r1, Rbm43, Olfml3, Ccl4, Tmem117, Cbr3, Ttll6,
Shfl, Ctsl, Pla2g7, Mrc1, Wfs1, Dab2, Nceh1, Trim30a, Slc16a1, Egr4, Frmpd1, Lgmn, Gm2a, Pdgfra, Ankrd66, Fcgrt, Rnf144b, Bsg, Pgm2, Sned1, Clu, Lrtm2, Hexb, Me1, Scg2,
Selenop, 4930523C07Rik, Hnmt, Fbxo2, Csgalnact1, Arc, Crybb1, Clic5, Gem, Ptx4, Add3, Mrgprf, Ace, Tac1, Phyhip, Vmo1, Igtp, Cfc1, Parp12, Mgp, Vgf, Ptgs1, Ddx60, Nek5, Tnip2
